Ivabradine (hydrochloride)_HS-578T
Homo sapiens, Harmonizome dataset Tahoe Therapeutics Tahoe 100M Perturbation Atlas

Ivabradine (hydrochloride) perturbation in HS-578T cell line (Tahoe Therapeutics)

Set type: drug perturbation
Association: gene-drug perturbation associations by differential expression of gene following drug perturbation
Measurement: gene expression by RNA-seq

Increased expression (100):
COL6A3 ENO1 ATP13A3 ERRFI1 MYH9 HSP90AB1 SERPINE1 AHNAK NPM1 CXCL8 YWHAZ KLF7 PARP14 ITGA2 SMAD3 LOXL2 TIMP3 PTMA STAT1 APP COL3A1 TNIP1 TPM4 CANX ITGA5
TRIO UBR5 ELL2 ANXA2 PPFIBP1 SPAG9 NAMPT FTH1 STC1 SPTBN1 PLOD2 CALR COL4A1 WWTR1 RPL3 PDIA6 MYL6 EIF4A1 PJA2 ZNF292 BZW1 CAMTA1 TMSB4X SQLE CSDE1
MAP4K4 RPS3 ASPH COL1A1 YBX1 DLG1 PRELID2 OGA SLC16A1 CENPF RAD21 RERE PLEKHA4 RASA2 DPYSL3 ANKRD11 YWHAQ PTK2 HNRNPR HSPA5 SDC4 NAP1L1 RPS12 P4HA1 LDHA
HSPA8 BHLHE40 VIM IGFBP7 PPP2R2A ATP2C1 SAMD9 NFE2L1 RIPK2 GNAI3 SYNCRIP AKT3 HNRNPU EIF1 TOP2A CALM1 DDIT4 PLEC BACE2 TPR BNIP3 RAB8B FAM20C AFAP1 ARHGAP29

Decreased expression (100):
- IGFBP3 (insulin like growth factor binding protein 3)
- GAPDH (glyceraldehyde-3-phosphate dehydrogenase)
- TGFBI (transforming growth factor beta induced)
- NDRG1 (N-myc downstream regulated 1)
- FN1 (fibronectin 1)
- MT2A (metallothionein 2A)
- NKAIN3 (sodium/potassium transporting ATPase interacting 3)
- CDH13 (cadherin 13)
- CADM1 (cell adhesion molecule 1)
- COL6A1 (collagen type VI alpha 1 chain)
- RPL35A (ribosomal protein L35a)
- LOX (lysyl oxidase)
- EGFR (epidermal growth factor receptor)
- EGR1 (early growth response 1)
- IARS1 (isoleucyl-tRNA synthetase 1)
- RAB7A (RAB7A, member RAS oncogene family)
- SLC38A2 (solute carrier family 38 member 2)
- GOLGB1 (golgin B1)
- PFN1 (profilin 1)
- PDIA3 (protein disulfide isomerase family A member 3)
- CALD1 (caldesmon 1)
- RBMS3 (RNA binding motif single stranded interacting protein 3)
- ZSWIM6 (zinc finger SWIM-type containing 6)
- SEMA5A (semaphorin 5A)
- GBE1 (1,4-alpha-glucan branching enzyme 1)
- EEF1G (eukaryotic translation elongation factor 1 gamma)
- PLOD1 (procollagen-lysine,2-oxoglutarate 5-dioxygenase 1)
- TSC22D2 (TSC22 domain family member 2)
- MYADM (myeloid associated differentiation marker)
- FBN1 (fibrillin 1)
- RPL28 (ribosomal protein L28)
- PFKFB4 (6-phosphofructo-2-kinase/fructose-2,6-biphosphatase 4)
- RPS6 (ribosomal protein S6)
- P4HB (prolyl 4-hydroxylase subunit beta)
- WASF2 (WASP family member 2)
- TBC1D23 (TBC1 domain family member 23)
- HMGA1 (high mobility group AT-hook 1)
- RAB2A (RAB2A, member RAS oncogene family)
- RPS15 (ribosomal protein S15)
- FTL (ferritin light chain)
- SLC24A3 (solute carrier family 24 member 3)
- TRPS1 (transcriptional repressor GATA binding 1)
- COL6A2 (collagen type VI alpha 2 chain)
- ABI3BP (ABI family member 3 binding protein)
- RABGEF1 (RAB guanine nucleotide exchange factor 1)
- FKBP10 (FKBP prolyl isomerase 10)
- ZBTB20 (zinc finger and BTB domain containing 20)
- VDAC1 (voltage dependent anion channel 1)
- SPDYA (speedy/RINGO cell cycle regulator family member A)
- MARCKS (myristoylated alanine rich protein kinase C substrate)
- AGO3 (argonaute RISC catalytic component 3)
- MAP1LC3B (microtubule associated protein 1 light chain 3 beta)
- DPYD (dihydropyrimidine dehydrogenase)
- RPL8 (ribosomal protein L8)
- ZFPM2 (zinc finger protein, FOG family member 2)
- HM13 (histocompatibility minor 13)
- NUFIP2 (nuclear FMR1 interacting protein 2)
- TMSB10 (thymosin beta 10)
- ADAMTS6 (ADAM metallopeptidase with thrombospondin type 1 motif 6)
- JARID2 (jumonji and AT-rich interaction domain containing 2)
- CYB5R3 (cytochrome b5 reductase 3)
- LMAN1 (lectin, mannose binding 1)
- NEK10 (NIMA related kinase 10)
- ANKHD1 (ankyrin repeat and KH domain containing 1)
- TTC3 (tetratricopeptide repeat domain 3)
- CCND1 (cyclin D1)
- FUS (FUS DNA/RNA binding protein)
- ZCCHC7 (zinc finger CCHC-type containing 7)
- SCFD2 (sec1 family domain containing 2)
- TENM3 (teneurin transmembrane protein 3)
- ITPR1 (inositol 1,4,5-trisphosphate receptor type 1)
- FBXO11 (F-box protein 11)
- HLA-B (major histocompatibility complex, class I, B)
- PTPRG (protein tyrosine phosphatase receptor type G)
- TRAM1 (translocation associated membrane protein 1)
- HSPG2 (heparan sulfate proteoglycan 2)
- MTDH (metadherin)
- FNIP1 (folliculin interacting protein 1)
- AFF3 (ALF transcription elongation factor 3)
- PHLDA1 (pleckstrin homology like domain family A member 1)
- LGALS1 (galectin 1)
- SEC31A (SEC31 homolog A, COPII component)
- MBNL1 (muscleblind like splicing regulator 1)
- GFPT1 (glutamine--fructose-6-phosphate transaminase 1)
- SLC7A11 (solute carrier family 7 member 11)
- ARF4 (ARF GTPase 4)
- BRD2 (bromodomain containing 2)
- EIF2S2 (eukaryotic translation initiation factor 2 subunit beta)
- CNOT1 (CCR4-NOT transcription complex subunit 1)
- DGKI (diacylglycerol kinase iota)
- CCDC80 (coiled-coil domain containing 80)
- PXDN (peroxidasin)
- ADNP (activity dependent neuroprotector homeobox)
- SLC30A7 (solute carrier family 30 member 7)
- PRKCA (protein kinase C alpha)
- SRSF3 (serine and arginine rich splicing factor 3)
- GOLGA4 (golgin A4)
- INTS6 (integrator complex subunit 6)
- SQSTM1 (sequestosome 1)
- TMEM263 (transmembrane protein 263)
